Organism: Homo sapiens
Source: Enrichr library LINCS L1000 Chem Pert
Set type: genes differentially expressed after treatment with a drug or compound
Resource: https://clue.io/

Up-regulated or higher (51):
ABI2, ABR, ADAR, AGPAT1, AKAP13, ALDH7A1, ALDH9A1, ALDOA, ANK1, ATP1B1, ATP6V0A1, ATXN2L, B9D2, BNIP3, CA4, CAPN9, CCDC144A, CCNA2, CLEC1B, DECR2, DKFZP434A062, DMAC2, DNAH3, GNAI2, GPRASP3,
HDAC6, HSPA1L, IGHMBP2, IL22RA1, KAT8, L1CAM, LAMB4, LETM1, LILRA6, MPZL1, MTMR8, NCR3, NTRK2, OPRM1, PATJ, PKP3, PLS1, PPFIBP2, PPIA, PRPF4, REEP5, RREB1, SLC26A1, TGFBR2, TMT1A,
WSB1

Down-regulated or lower (24):
AFF2, ARF1, ARHGAP25, ATP6V0A2, BBX, BCL7A, BMP1, CHI3L1, CHKA, CNOT6, CRB1, CYLD, DKC1, DKFZP547G183, EED, EIF3M, FBXO9, FKBP4, HSF1, HTR3A, KLHL21, LIPA, NOSIP, RXYLT1

Gene set: CPC006 SW620 6H-pp-30-11.1
